Organism: Homo sapiens
Source: Enrichr library Sciplex Drug Perturbation Signatures 2025
Set type: genes differentially expressed after treatment with a drug or compound
Resource: https://jaspar.elixir.no/

Up-regulated or higher (499):
DNAJC5, GTF3C4, TRIM44, GATA3, ATP5MC3, ABHD2, CNKSR3, DYM, CDH18, YTHDC2, ASXL2, PHF20, HEATR1, ZC2HC1A, ZNRF1, TMEM168, SLC38A2, BPTF, BLVRA, BCAS3, NAV1, CRYBG1, COIL, SLC25A17, DHCR7,
TXNRD1, IQGAP1, ELP3, GFRA1, ARHGAP24, EIF3H, PPP1CB, MRC2, PSPC1, IGSF3, GREB1, SCUBE2, TAB2, S100PBP, SORT1, IFT172, TANC2, WWOX, AMZ1, HLA-DMA, PTDSS1, APP, SLC7A2, RBBP8, FDPS,
SF3B3, SLC9A2, SQSTM1, POGZ, KIAA0513, CHEK2, IFT43, SRSF10, ADAM17, PABPC1, MSI2, ATP2A3, MND1, UBE2E2, AOPEP, PLIN4, FBH1, COP1, CTNND2, LARP7, NT5C2, NPEPPS, ZNF609, SPINT2, ZSWIM6,
RPS20, ELP6, NINJ1, DNMBP, UBR3, OTUD7B, HS3ST3A1, MAPK9, CBX4, NEO1, KIF21A, ZNF76, H2AC6, IRF2BP2, KDM4A, FBXL17, OPHN1, PPIL4, FHIP1A, PDPR, ADAMTS19, ZDHHC20, DNMT1, ABHD12, PICALM,
COG5, LRSAM1, ENOX2, MDGA2, ABAT, AARS1, AUH, NRCAM, RC3H2, IGFBP5, UGDH, TNPO3, SFXN2, PTPRA, MORF4L2, AREG, CLOCK, SSR1, CYB561, HMGXB4, APTX, SCAF8, LAMP1, PDS5A, SRSF11,
IREB2, SRP54, POLR1B, FAM120AOS, P4HTM, CALU, EPHA7, DIDO1, EPHX1, PLD3, PLXDC2, AKAP9, IRAK1, SETD2, GINM1, PTK2, SPCS1, ELAPOR1, FMNL2, PLEKHA5, PCYOX1, RPL9, YWHAQ, POLA1, SYTL2,
CPEB3, TAF6, RALGAPA1, SEMA3F, ELF3, MAPK14, MYO1D, IFI6, UNK, RMND1, IKZF2, MAN1B1, SFTPA2, GPBP1L1, PSMD5, DCAKD, UBR1, BMPR2, MIA2, NFX1, RAD18, SPNS1, CNPY3, MTA1, BCAS4,
ATXN7, PPP3CA, VMP1, LAMP2, SLC35E2B, MYO9A, SIMC1, PAPSS2, ITSN2, GAPVD1, PPP1R13L, TARBP1, NUFIP2, CMTM4, EPS15L1, KCNMB3, CXXC5, ALCAM, TRAPPC10, CALR, RPAIN, PRKCE, LLGL2, BCAS1, SAR1B,
EPS8, SETD5, NUMA1, PIAS1, COA1, PIK3R4, MYBL1, ABCA12, CGREF1, MUC1, NDUFA10, PATJ, PRKCD, PIP4K2A, KIF11, HSPB1, BBS9, STRN3, GOLGB1, PGPEP1, DIAPH2, CTSD, UBXN4, ANKRD28, TSPAN15,
PRRC2C, TMEM94, PRPF38B, LGALS3, PI4KA, ITPRID2, KTN1, ESR1, EIF4G1, NAALADL2, EIF4G3, TFF1, IGFBP4, DNAJC10, GLRA3, TM9SF3, ATAD5, CHD8, CALCR, MBNL2, PREX1, DYNC2H1, N4BP2L2, IGF1R, EEF1A1,
NOS1AP, TUBD1, MYOF, SMIM14, CENPE, ABHD17B, SLC39A6, CTBP2, UGCG, VPS13A, THSD4, PRDM10, HSDL1, KCNJ3, SAFB, ARID2, ZHX3, DNAJC22, KCTD20, ATOSA, NEMP1, ZNF562, NFE2L1, DCP2, RBX1,
USP48, DLGAP3, GREB1L, PLCXD3, SH3YL1, PTPRF, ESYT2, GRHL2, PHC3, SCFD1, TRAK1, RPRD2, RBPJ, SSR4, MEIS3, ARHGAP5, MAML2, SAMD12, RYK, CACUL1, SEC62, SCD, RALGAPA2, HNRNPD, GULP1,
STAU1, COL5A2, INVS, LARP1, FTL, SLF2, PKIB, ZNF254, CAMKMT, ERBB4, TULP3, GON4L, FLVCR1, TBL1XR1, GSK3B, AGR3, TMEM150C, RHPN2, GAN, TBC1D10A, CLDN4, STARD10, ZFHX3, BCL2, CHD1,
CYRIB, TMEM135, NEMF, CAPZA1, CANT1, UTP14C, VAV3, PCDHB16, UBE3A, CD2AP, PDE8A, CADM1, OSBPL10, STC2, EP400, RGS17, ANKRD17, GLCCI1, MGAT5, AK1, TAOK1, PTPN12, FAXDC2, TOM1L2, WAC,
GNA11, VANGL1, DAND5, FAM120A, RBM41, SLC25A2, PRDX1, CHD4, HSP90B1, ST6GALNAC2, RSL24D1, NUP155, KIF20B, ZNF43, FZR1, AMOTL2, XBP1, SUPT3H, KCTD3, ERGIC1, JMJD1C, ELP2, TSLIG1, HSPA4, SMG1,
TCFL5, ERMP1, LSM14A, CTNNA1, CCDC170, LSM4, PRUNE1, RC3H1, TDRD3, TTC6, CD63, CLDN3, INO80, SF3B1, TMEM182, BABAM2, LTAP1, TUBB, UFL1, INSIG1, ATP8B1, TBCEL, MAST4, ZNF675, HSCB,
LAMC1, PEAK1, GDE1, LARGE1, KPNA6, DCAF6, POMT1, HNRNPR, EVL, R3HDM2, TTC17, BRF1, BRWD1, ARHGAP35, RBM10, KNTC1, EPHA4, CCN5, ABLIM1, ABCA5, CERS6, NCKAP5, SLC19A1, ZNF106, TMEM245,
SLC35E1, RABGAP1L, EEIG1, LPP, RNASE12, FOXP1, SOS2, COL4A6, NEDD1, USP32, N4BP3, NOTCH3, ARFGEF2, PEDS1, TRIO, RPN2, CD164, CTSA, FUS, AGPAT3, KCNK1, TMBIM6, JAK2, NEDD4, NEK7,
FUT8, EHMT1, ATXN2, TMEM64, AKAP10, TRIM37, SLC6A14, UBA6, TBC1D9, TBC1D23, RASEF, BAZ1A, CEP170, KAZN, SGMS1, MECOM, ATP2C1, XIAP, NRP1, SETD1B, TTLL10, HDGF, ZFP36L2, RPS16, EHBP1,
LRCH3, SRGAP1, RBM15, INSR, FANCL, ATRX, POLK, SRR, ERBB3, GPR143, SPTBN2, DTNA, SLCO3A1, KDELR1, RAB11FIP1, FXYD3, SPTSSB, RORA, MFN1, TMC4, PACS1, PPP2R5A, NUP188, SCARB2

Down-regulated or lower (500):
ABL1, ABR, ACSL3, ACTG1, ACTN4, ACTR3, ADAR, ADGRV1, ADNP, ADRM1, AFG3L2, AGO2, AGO3, AGR2, AHCTF1, AKIRIN1, AKT1, ALG13, ANKRD11, ANLN, ANXA4, AP1G1, AP1M2, AP2S1, APBB2,
APPBP2, APRT, ARID1B, ARIH1, ARPC2, ASAP1, ASH1L, ATP2A2, ATP5F1E, ATP5MC1, ATP9A, ATXN1, AURKAIP1, B4GALT1, BAZ2A, BCLAF1, BIRC6, BLTP2, BMP7, BRIP1, BRMS1L, BSG, CACNA1D, CACNG4, CAMK1D,
CAP1, CAPN8, CARMIL1, CASK, CBX5, CCND1, CCNI, CCSER1, CCT3, CDK13, CDK19, CDPF1, CDR2, CEP350, CHD1L, CHURC1, CLASP1, CLDN7, CLIC4, CLSPN, CLSTN2, CMIP, COL18A1, COX5B, COX6C,
COX8A, CRIP2, CRTC1, CSE1L, CSNK1A1, CSNK2A2, CSPP1, CTCF, CTNNB1, CUEDC1, CYP20A1, DAAM1, DBF4, DCDC2, DDX27, DEK, DENND1A, DIP2A, DLGAP4, DNAJC1, DNAJC2, DNM1L, DOCK1, DOCK7, DOP1B,
DPM1, DSCAM, DSTN, DSTYK, EEA1, EEF1A2, EEFSEC, EIF2AK2, EIF2AK3, EIF2S1, EIF3B, ELOF1, EMP2, ENO1, ENSA, EPB41L2, EPB41L5, EPC1, EPHA6, EPRS1, EXOC4, EXT1, EZH2, EZR, FAM120C,
FAM177A1, FAU, FBXO11, FBXO33, FBXO34, FREM2, GALNT2, GAPDH, GATAD1, GATAD2A, GFOD2, GFPT1, GMDS, GNGT1, GOLGA2, GOLGA4, GPATCH2, GPATCH8, GPC6, GPR137C, GRB2, GTF2IRD1, GTF3C2, H1-10, H3-3B,
HADHA, HECTD4, HELZ2, HIPK2, HMGB1, HNRNPA1, HNRNPC, HNRNPU, HOMER2, HP1BP3, HS6ST3, HSF1, HSP90AA1, HSPA9, HUWE1, IDE, IDI1, INO80D, INPP4B, IPO4, IQANK1, ISG20L2, ITGB1, ITGB4, ITPKC,
JAK1, KAT6B, KHDRBS1, KIF5B, KLHDC10, KMT2E, KMT5B, KPNA1, KRT18, KRT8, KYNU, LATS2, LCOR, LCORL, LDLR, LDLRAD4, LEO1, LIMS1, LIN52, LITAF, LMNA, LRPPRC, LUC7L, LYPLA1, MACF1,
MACROD2, MALRD1, MAML3, MAP2K2, MAP2K4, MAP3K13, MAP3K14, MAP3K2, MAP3K3, MAP3K5, MAP4, MAP7, MAPK6, MAPKAPK2, MARK3, MAST2, MAU2, MB21D2, MBD5, MDH2, MED13L, MED27, MIDEAS, MIS18BP1, MKI67,
MKLN1, MMS19, MON2, MRPL13, MRPL30, MRPL41, MTDH, MTSS1, MVD, MYH9, MYL6, MYO1E, NACA, NAP1L4, NARS2, NBEA, NCOA2, NCOA3, NCOR1, NEBL, NECAB1, NFATC2, NFATC2IP, NFE2L2, NFIB,
NHERF1, NHP2, NOC2L, NOCT, NPAS3, NR2F2, NR3C1, NR4A1, NRIP1, NSD1, NT5C3A, NUCKS1, NUDCD1, NUP160, OAZ1, OGFR, OPA3, PALB2, PALLD, PAN3, PAPOLA, PARD3, PARD6B, PARN, PAWR,
PBX3, PCDH7, PCLO, PCNX2, PDLIM5, PDXK, PEBP1, PFKFB3, PFKL, PHB2, PIGL, PIGU, PIK3C2B, PITPNB, PKM, PLCB4, PLCG1, PLEC, PLXNA4, POLR1A, POM121C, POTEF, PPDPF, PPM1D, PPM1G,
PPP1CA, PPP1R7, PPP2R2D, PPP2R3C, PPP4R3A, PRC1, PRDM4, PRKAR1A, PRKCA, PRKD1, PRMT2, PRPF8, PRR11, PRRC2B, PSMB1, PSMB4, PSMD1, PSMD6, PTBP3, PTEN, PTGES2, PTGES3, PTPN1, PTPN3, PTPRK,
PTRH2, PTTG1IP, RAB10, RAB1A, RAB31, RABL6, RACK1, RANBP9, RAPGEF1, RBBP7, RBFOX2, RBM14-RBM4, RBM39, REV3L, RHOC, RIPK1, RNASE1, RNF130, RNF216, RNF223, ROBO1, RPL10A, RPL12, RPL13A, RPL15,
RPL18, RPL27A, RPL29, RPL3, RPL30, RPL32, RPL35, RPL35A, RPL37, RPL37A, RPL38, RPL7, RPL7A, RPL7L1, RPL8, RPLP0, RPLP1, RPLP2, RPS11, RPS12, RPS15, RPS18, RPS19, RPS2, RPS21,
RPS23, RPS27A, RPS28, RPS29, RPS3, RPS5, RPS6, RPS6KB1, RPS8, RPSA, RRP1B, RSF1, RTN4, RUNX1, RYBP, S100A10, SASH1, SBNO1, SCAF11, SDK1, SEC31A, SEMA3C, SEPTIN6, SERBP1, SERINC5,
SERPINA2, SET, SF3B2, SIDT1, SIL1, SIN3A, SINHCAF, SLC24A3, SLC25A1, SLC25A25, SLC38A1, SLC39A11, SLC43A2, SLC52A2, SLTM, SMARCC1, SMC4, SMG6, SMURF1, SNX1, SNX29, SPTBN1, SRGAP2, SRMS, STAT1,
STMN1, STXBP5, SULF2, SYT10, TAF15, TAF2, TASOR2, TENM3, TESK2, TIMM50, TLE1, TMED10, TMEM120B, TMEM178B, TMF1, TMOD3, TMPO, TMPRSS4, TMSB10, TMTC2, TNRC6B, TOMM20, TP53, TPD52L2, TPI1,
TPM1, TPM3, TPM4, TPR, TRIM28, TRIM33, TRIQK, TRPM7, TSEN2, TUBA1B, TUG1, UBB, UBC, UBE2D2, UBE2E1, UBE2Z, UBTF, UGGT1, USP15, USP34, USP7, USP8, UXS1, VASP, VCL,
VDAC2, VPS13B, VPS45, VPS72, VTA1, WARS1, WEE1, WSB1, XPO1, XPO6, YWHAE, YWHAZ, ZC3H18, ZC3HAV1, ZDHHC7, ZER1, ZMYND8, ZNF217, ZNF33A, ZNF652, ZNF708, ZNF718, ZNRF3, ZRANB3, ZZZ3

Gene list: MCF7 ENTINOSTAT 10NM 24H
